Busulfan-9 mg/kg in Corn Oil-Rat-Spleen-5d
Rattus norvegicus, Enrichr library DrugMatrix

Set type: genes differentially expressed in rat or human cells and tissues after a compound
Resource: https://ntp.niehs.nih.gov/drugmatrix/

Up-regulated or higher (273):
Abcc1, Abi1, Acaa2, Acd, Acp5, Acyp1, Aif1, Aldh3a2, Ankmy2, Ankrd10, Ankrd13c, Arhgap27, Arl8b, Atp1b1, Atp1b3, Atp2b1, Azi2, B3GNT1, Bcap31, Bri3, Btbd1, Bzw2, C17h6orf62-ps1, C1h19orf12, C1qb,
C1qbp, C1qc, C2, Cav1, Cavin1, Cblb, Ccl6, Ccnt2, Ccz1, Cd53, Cdc42, Cdk11bl1, Cdk19, Cdk9, Cept1, Cfl1, Cic, Clcn1, Clic2, Clk4, Clp1, Cnp, Cnpy3, Cp, Cr1l,
Ctla2a, Ctss, Cxcl11, Cxcl12, Cxcl9, Cxxc5, Dab2ip, Ddi2, Ddx50, Ddx54, Ddx6, Dnase1l3, Dock8, Dus1l, Dusp7, Dync1i2, Dyrk2, Ece1, Eef1b2, Efr3a, Emc10, Enc1, Ermp1, Etnk1, Fam193b,
Fcgrt, Fcna, Fermt3, Fmnl1, Fmnl2, Fnbp4, Fos, Foxn3, Fundc1, Gdi2, Ggh, Ghdc, Glcci1, Glul, Gmfg, Golga7, Gpsm3, Gsta2, Gstm1, Gstp1, Gstt3, Gusb, HIAT1, Hif1a, Hip1,
Hmox1, Hnrnpa1, Hnrnpk, Hnrnpm, Id2, Il16, Il2rg, Impact, Inpp5b, Ints13, Ip6k1, Irf2bpl, Irf7, Ivns1abp, Jchain, Kank1, Katnbl1, Kcna2, Pnp, Kmt2c, Kmt5c, Lage3, Laptm4b, Laptm5, LOC100910973,
LOC120101643, LOC366772, Ltbp4, Lypla2, Maf, Map3k12, Marchf6, Marcks, Mau2, Mgp, Mpnd, Mrfap1, Mrps5, Msl1, Msl2, Mxd4, Mycbp2, Myh9, Myo9b, Nfe2l2, Npm1, Nrep, Nsmaf, Oas1k, Otud4,
P4hb, Pabir1, Pacc1, Pan3, Pdia3, Pgk1, Phb2, Pik3cd, Pip4k2a, Plcg1, Plpp3, Pnpla2, Pnrc1, Pnrc2, Pon2, Prr14l, Psma6, Psmd11, Psme1, Ptcd3, Ptpn11, Ptprc, Ptprj, Pyroxd2, Qki,
Rab5if, Rack1, Rai14, Rassf5, Rbis, Rbm39, Rbms3, Rere, Rexo4, Rfx1, RGD1561181, Rnase4, Rnpc3, Rnps1, Rpl23, Rpp14, Rps19, Rps20, Rps8, Rpsa, Rrp7a, RT1-Da, RT1-DMa, Rtn1, Runx1,
Samd9, Sdcbp, Secisbp2l, Selenop, Selenow, Septin1, Serpinb9, Sf3b2, Shank3, Shfl, Shisa5, Skap2, Slc35b3, Slc40a1, Slc7a12, Slco2b1, Slpi, Smap2, Smg1, Snrpel1, Snw1, Snx33, Son, Xdh, Sp110,
Spic, Spon2, Sptbn1, Srsf11, Srsf5, Stap1, Stat3, Stk10, Stt3b, Sypl1, Tcf4, Tcf7, Tdrd7, Tgfbr1, Tgoln2, Thada, Tmed9, Tmem50a, Tmt1a, Tns1, Trappc13, Trappc2, Trex1, Trim5, Tsc22d4,
Tsen34, Tspan3, Ttyh3, Tuba1b, Txnip, Tyrobp, Ubl3, Uhrf2, Uqcrh, Usp18, Vamp5, Vcam1, Vdac2, Vdac3, Vegfa, Vps51, Wipf1, Zcchc7, Zfand6, Zfc3h1, Zfp36, Zfp36l1, Zmynd8

Down-regulated or lower (327):
Abcb10, Abhd8, Abtb1, Abtb2, Acta2, Adora3, Akr1a1, Alad, Alas2, Alox15, Amfr, Anapc11, Anapc2, Apoa1, Apoe, Arf5, Arhgap11a, Arhgdib, Asic3, Asns, Asxl1, Atad2, Atosb, Atp5f1c, Atp5f1d,
Atp5mc1, Atp5mc2, Atp5mc3, Atp5po, Atp6v0b, Baat, Banf1, Bcas2, Bloc1s2, Bola3, Bpgm, Bsg, Btf3, C18h18orf32, Ca2, Capn15, Ccna2, Ccng1, Cd74, Cdc45, Cdca8, Cdk1, Cdkn2c, Cdr2, Cenpt,
Chst10, Ciao2a, Cks2, Cmpk1, Cndp1, Cnn2, Cog2, Copb2, Cope, Cox7a2l, Cox7b, Cpeb4, Creg1, Creld2, Csde1, Cstb, Cuta, Cyb5a, Cycs, Cyp1a1, Dapk1, Dctpp1, Ddx1, Ddx24, Degs1,
Dek, Dhrs1, Dhrs11, Dnajc9, Dohh, Dusp2, Dut, Eef1e1, Eif2s1, Eif2s2, Eif3h, Eif4a1, Eif4e2, Emb, Ercc3, Erp29, Faap24, Fam117a, Fam89b, Fbl, Fcnb, Fech, Fen1, Flna, Fn3k,
Foxa3, Fth1, G0s2, Gadd45a, Gar1, Gata1, Gatad2b, Gclm, Gda, Gins1, Gldc, Glod5, Gnb1, Gngt2, Gss, Guk1, Gypc, H2ax, H2az2, Haus4, Hdac1, Hemgn, Hipk1, Hk1, Hmbs,
Hmga2, Hmgb2, Hopx, Hprt1, Hrg, Hspa5, Hspa8, Hspe1, Id3, Ifrd2, Il2rb, Ilk, Incenp, Inhbe, Isca1, Isca2, Jun, Kcnn4, Kel, Khk, Kifc1, Kmt2b, Kti12, Lcp1, Ldha,
Ldhal1, Lgals1, Lig1, Limd2, LOC120102456, Lrba, Lsp1, Lyar, Lyl1, Lyz2, Mag, Manf, Map2k5, Mbd3, Mcm5, Med1, Med30, Memo1, Mfge8, Mgat3, Mif, Minpp1, Mki67, Mkrn1, Mmp14,
Mmp2, Mpp1, Mpst, Mrpl28, Mrpl9, Mrps23, Mrps35, Mtch2, Mybl2, Nap1l4, Naxe, Ncapd2, Ndufaf8, Ndufb8, Nedd4l, Nfe2, Nlgn2, Nop53, Nptxr, Nsun2, Nxt1, Odc1, Orm1, Papss1, Pck2,
Pcna, Pcyt1a, Pfdn1, Pfdn5, Pgap6, Pkd2, Pklr, Plac8, Pld2, Pola2, Polr2c, Polr2i, Popdc2, Ppa1, Ppie, Ppm1f, Ppp1ca, Ppp1cc, Ppp4r3a, Prc1, Prdx1, Prdx2, Prdx4, Prf1, Prg2,
Prph, Prpsap2, Psma2, Psma4, Psma5, Psmb10, Psmb3, Psmb4, Psmb7, Psmc2, Psmc4, Psmd13, Psme4, Ptpa, Puf60, Rab29, Racgap1, Ran, Rasa3, Rbm10, Rec114, Rexo2, Rfc3, RGD1563521, RGD1564906,
RGD1565157, Rgr, Rnaset2, Rnf10, Rpl10, Rpl12, Rpl21, Rpl29, Rpl32, Rpl35a, Rpl39, Rpl6, Rps10, Rps15, Rps17, Rps6, Rrm1, Rsad2, S100a4, S100a9, S100b, Sar1b, Scn4a, Sdf2l1, Sdhb,
Selenof, Septin5, Serpini2, Sert1, Slc4a1, Smco4, Snx3, Sod1, Sparc, Spc24, Srd5a3, Ssna1, Stmn1, Stmp1, Stx1b, Sub1, Tacr1, Tagln, Tagln2, Taldo1, Tbca, Tfrc, Timm13, Tln2, Tmcc2,
Tmem14c, Tmem223, Tmem256, Tnf, Top1, Tpm2, Tprg1l, Trak2, Trir, Tsc22d1, Ttc1, Tubb4b, Txn1, Ubl4a, Ubqln1, Ubqln4, Ucp2, Urah, Urod, Usp2, Vipr1, Wbp2, Xpo7, Ybx1, Ybx3,
Ypel4, Zfp451
